Experiment: CEBPG KD HUMAN GSE50588 CREEDSID GENE 2784 DOWN
Species: Homo sapiens
Database: ChEA3 benchmark signatures
Content: genes that go down after a single transcription factor is knocked out, knocked down or overexpressed (GEO study)

Genes (279):
LSP1, PSMD3, PRPF3, NSUN6, MIR586, DHRS7, UBE2V1, CYC1, RPL13, FAM20B, GCHFR, DEAF1, EGOT, XCR1, ARPC4, VOPP1, TMEM207, EMP3, COMMD7, SLC38A5, FTH1, RSRC2, TMEM208, EXOC4, IMPDH2,
MIS18A, CTH, ZNF740, CLK3, ZBTB7A, EIF4H, PTK2B, BAD, S100PBP, SLC35A5, TXN2, CD68, CCDC25, NMT1, MTHFD2, MT1X, PLEKHF2, EPSTI1, SNHG1, HSPA1B, OCIAD2, MZB1, HLA-DOB, DDIT4, TFB2M,
RPS19BP1, ABCB4, MGAT4A, CNOT11, OSTC, ACP1, PSMB1, ADM, EIF5A, PIGV, RPS15, XPA, LMNB2, DPP3, SCD, PLAA, RAD51C, NSG2, NR1H2, CHMP4A, SCYL1, HLA-DPB1, PPIH, BRAT1, SNX5,
WSB2, DEXI, NOLC1, UBXN4, EED, MIDN, RALB, MTA2, ZBTB3, JADE1, CDC42SE1, CAMK1G, PFKFB4, DENND10, MPHOSPH8, IKZF2, CHAC1, FCAR, TM9SF3, TMED10, PARP14, EDEM2, HDHD5, BAMBI, CCNI2,
ECHDC1, TRIM32, ADAM19, RPLP2, DPM1, CHCHD7, NCK1, YWHAZ, FERMT2, DDRGK1, ADM2, RBL1, CAT, ALOX5AP, GNGT2, ICAM1, NRIP3, B3GNT2, ZNF483, ZNF394, NRBP2, LINC01102, DNAJB9, DDX41, POGLUT1,
APOBEC3D, BET1L, PLIN5, FAM177A1, ZNF549, MSC, ARHGAP15, CYCSP52, AGMAT, FAM162A, ZBTB17, RPRD1A, DNAJC10, B9D1, PTRH2, INHBE, SYT11, TNIK, PAGR1, LRRC4C, SNORA70C, IFI16, PAAF1, C1GALT1C1, ATMIN,
CMPK2, SHROOM3, HOTTIP, MRPS34, ITGAL, ZNF473, BCAR3, GLCCI1, SLX9, XPOT, RIN1, RBM17, UAP1, FGD2, PSAT1, CASP1, SERPINB9, TNFSF15, CHRNA5, MCM2, SLC37A1, ABRACL, NME2, MIR1228, ZKSCAN4,
AXIN1, JMJD1C, TXNDC12, FXYD5, RPUSD3, DPH5, TNRC6B, VPS26C, CLDN20, EPHB1, NMI, BZW1, CCPG1, OXTR, DDIT3, GLT8D1, MRPL42, SUMF2, DYNC1LI2, B4GALT7, FKBP14, ALDOA, PFDN2, E2F1, SPTY2D1,
ACADVL, ZBTB38, DNASE2, HUS1B, PPIG, JDP2, ENTPD3, PRMT6, IFI6, SCAMP2, USF1, SMAD5, LSM5, NDUFAF2, N4BP2, GRHPR, DHX9, HP1BP3, ZNF786, UBL5, LIPA, NIBAN2, LSM12, CEBPB, ASS1,
ATF5, RAE1, SRP72, SFXN1, ASNS, MACROH2A2, METTL1, STC2, UBTD2, TNIP2, SNORD89, WDR45B, KLF2, CXCR3, RAD51, PSMC4, CLEC17A, GM2A, ZBTB22, KARS1, SRF, USH1G, TMEM17, PCK2, DENND6B,
DTWD2, CBFA2T2, PDE4C, CEBPG, WDSUB1, HMGN2, FEM1C, INPP5F, COG3, TPI1, WTAP, HNRNPA3, PIAS4, IL27RA, EZR-AS1, NDUFA6, PPIB, ANG, ZNF275, IFIT1, CAMK2G, TAF15, AKAP1, MPLKIP, SERPINE2,
APEX2, NFE2L2, DSC3, PPP4C
